7d LBT
Rattus norvegicus, Enrichr library TG GATES 2020

Set type: genes differentially expressed in rat or human cells and tissues after a compound
Resource: https://toxico.nibiohn.go.jp/english/

Genes (82):
Olr59, Ect2, Prlr, Igfbp1, Zfp68, Thrsp, Adora2b, Mybpc1, Slc16a6, Gstt3, Jun, Ugt2b34l1, Slc2a5, Trpm8, Glyatl2, Ube2c, Cyp3a23-3a1, Cdh10, Ier2, Fasn, Sez6, Myocd, Smad7, Fmo5, Htatsf1,
Apoa4, Tm7sf2, Pdia5, Dnajc12, Il33, Sav1, Ccdc125, Kif20a, Cd14, Prdm5, Aldh1l1, Lox, Ehhadh, Sult2a6, Crybg2, Cped1, LOC102547184, Tstd3, Cyp1a2, Flii, Cyp8b1, Lcmt1, Prkg2, Nr1d2, Aldh1a7,
St6galnac4, Pbsn, Cisd2, Pde4b, Slc25a10, Retsat, Hmgcs1, Dusp6, Pkib, Aldh1a1, Id4, Nox4, Slc16a10, Pkdcc, Cdk1, Ccna2, Extl1, Atoh8, Gsta3, Plekhb1, Idi1, Top2a, Cyfip2, Slc22a8, Ube2ql1,
Serf1, Cdkn1a, Slc8a1, Inmt, Crym, Pla2g12a, Acsm5
